Organism: Homo sapiens
Source: Enrichr library LINCS L1000 Chem Pert Consensus Sigs
Set type: genes differentially expressed after treatment with a drug or compound
Resource: https://maayanlab.cloud/sigcom-lincs/#/Download

Up-regulated or higher (240):
MAP3K8, CXCL8, CDC50A, LGR5, SERPINA3, MT1M, ANXA9, NR4A2, ITGAM, ADD3, ARPP19, CCL2, ICAM1, SST, FCN1, GDF15, HUWE1, CTSK, EGR1, CCNL2, SH3BGRL, MN1, QDPR, SPINT1, IL1RN,
PSMB9, SCG5, VAMP7, FAM120A, AREG, GANAB, RBBP8, LILRA2, IL1A, NFKBIA, AZGP1, GRN, RPS4Y1, DDOST, DVL1, REG1A, SOX17, ALDH6A1, TNIP1, GREB1, ISG15, CYBA, SLC39A4, GRIA2, ARG1,
AGR2, TNNC1, AGTR1, CKB, MYOF, STX12, CSDE1, FGFR3, QPCT, TAF10, APOLD1, ELOVL5, DEFA4, TNFAIP3, COL11A1, CFB, FZD5, SELE, OGFOD3, MSX1, ANKRD10, PLEKHB1, PDZK1, ACKR3, SAT1,
TFF3, UBE2E3, APLP2, LGALS3BP, FXYD3, DAD1, CCNG1, RGCC, BMP2, SLC4A4, DDX60, PSTPIP2, ANGPTL2, EGR3, RNF128, APOM, SOD2, GAMT, INHBA, SPCS1, LIPF, TNFRSF10B, GSTM3, MTMR11, AKR7A3,
CDKN1A, SERPINB2, ATP6V0E2, POSTN, HLA-B, PER2, G0S2, OLFML2A, BTG3, CA2, AQP9, FABP5, CDH1, STXBP2, S100A12, RAB17, MXRA5, MLPH, MXI1, DCXR, CHMP2A, NADK, SLC39A14, P4HB, PTX3,
PTP4A2, MAOA, SORT1, ASPN, PDGFRL, SSR4, EIF5A, VDAC1, SORD, CCL20, PLAT, PRAME, GBP1, CCL8, ATP6AP2, E2F2, ABAT, MT1F, CXCL9, PYCARD, NPDC1, NR4A1, SCRIB, IFI6, CEACAM8,
MINDY1, SIK1, ETS2, CXCL3, ESR1, SCNN1A, TMEM158, ACADM, NT5E, CST3, CD93, COL18A1, GLUD1, CXCL14, LAMP2, MAFF, HNRNPH2, GKN1, F3, MCTP1, FOLR1, PER1, IRS2, AHCY, CXCL11,
TXNL4A, TFPI2, PCK1, MT1E, FTO, GLUD2, FOSB, PDK4, BEX4, GPX3, RIOK3, MMP11, PLAUR, CD74, VNN1, FKBP1B, SDF4, CXCL10, ZNF587, TSPAN4, SERPINA1, TFF1, PTP4A1, APLP1, BEX1,
STC2, GPC4, BST2, ATF3, COL9A2, PFKM, TMPRSS3, TOMM20, PLBD1, SCUBE2, SEMA3B, MYL6B, FZD6, ARF4, LGALS1, LRRC15, TNFAIP6, GLUL, FOSL2, GPX1, SLC39A6, ITPRID2, RBM3, CYBRD1, PRELID3B,
FCGRT, BIRC3, SNX10, IFI27, SCG2, CCNB1IP1, RNF11, CDKN2C, TNNT1, AHCYL1, HLA-DRB1, SEC14L2, RIPK2, MAN2C1, IFIT1

Down-regulated or lower (245):
MTERF3, SASH3, PEX3, MGP, SLC20A1, TRIM32, DOLK, GEMIN2, CEBPA, TRIM29, GABRE, STAT4, EIF5, PIGC, CXCL13, SQLE, ALDH3A1, CBR3, FZD7, RAB23, PWP1, TUBA4A, HSPA8, CYREN, NELL2,
SMAD1, TARP, SRSF7, CKS2, CDCA8, VSNL1, GALNT6, CASP3, TBP, NPAT, JPT1, SEL1L3, CRNKL1, PSMD11, GTPBP8, SYT1, TBL1X, PURA, MYH11, GRWD1, ANGPT1, DLGAP5, LBH, ASPM, METTL18,
PLK2, MSH6, HMGCS1, TP63, DNAJA1, PTPRCAP, FEN1, MCM10, COIL, RRAS2, RBM34, PELO, NEIL3, NDE1, AP5M1, PLK1, CEACAM5, NOL11, SNX11, LRP8, MUC4, MKNK1, DENND1B, RPP38, ZWILCH,
CDC25B, SIX2, CHMP7, ASS1, CDKN3, MRPS31, BAG3, ARHGAP25, BARD1, SMURF2, HOXC6, S100A8, AMIGO2, HOPX, PCNA, KRT6A, CR2, TSC22D2, PFKP, TMEM70, NOP56, TUBB3, AKR1B10, RBBP5, AQP3,
CCL19, LPAR1, ZBTB20, SCYL3, GCLM, PTPN4, POLE2, NDC80, NET1, TRIM14, TXNDC9, LIMCH1, S100A2, KPNA2, SPC25, NEFM, KIF15, HSPA2, IL13RA2, ALDH1A1, GNE, KIF20A, NME6, UMPS, C7,
RBPJ, TBL1XR1, KIF18A, FSCN1, POP1, UAP1, LTF, BPIFA1, TEFM, BORA, CLU, PTGDS, SYNE1, TSLIG3A, NCAPH, PARP2, BAG2, BUB1, NLK, RAD1, SORL1, DCLK1, MSMO1, FGF13, SLC38A1,
NUP85, CEBPZ, AURKA, SKP2, MS4A1, DEPDC1, MSH2, RGS13, ATP8A1, CEMIP, LBR, BLM, POU2AF1, ADGRG2, DBF4, TUBD1, MUC5B, AKR1C2, AUTS2, TNC, SAC3D1, LYPD3, DKK1, SPRR3, CCNF,
RARRES1, CD79A, SPTLC2, GTF2E1, SLPI, NKX3-1, EXOSC9, IDI1, JADE1, CDC25A, CACYBP, CSTA, SLC12A2, HPCAL1, CCNA2, SCEL, POP7, CNOT4, RASL12, MSANTD2, HSD17B7, NFYB, KIF2C, IPO13, HSP90AA1,
C1QB, TAF5, KMT5B, PAPSS2, NR2F2, TGIF1, HSPH1, RAB3GAP2, COG2, ST6GAL1, WNT5A, AKR1C1, KIF14, NIF3L1, RRS1, CLDN10, IMP3, DAAM1, TXLNA, S100A7, PSMC6, TUBB4B, ASXL2, ORC5, DAB2,
STAR, RFC3, CIAPIN1, MAT2A, DNAJB1, CEACAM6, KEAP1, SERPINB5, CX3CR1, EED, TTK, TEX10, HSPA1A, ASF1A, DSG3, CASD1, RPS6KA1, TSEN2, SLC2A5, FANCL

Set: MW-STK33-23
